Organism: Homo sapiens
Source: Harmonizome dataset CM4AI KOLF21J CRISPRi Gene Perturbation Atlas
Set type: gene perturbation
Association: gene-gene perturbation associations by differential expression of gene A following perturbation of gene B
Measurement: gene expression by RNA-seq

Increased expression (237):
CHAD, ANKRD61, LIPH, TMEM245, AGXT2, GARNL3, CX3CL1, ATP1A4, HLA-DPA1, CYP26A1, NLRP7, VWC2L, ABCC9, OASL, SPDYE6, ACTA1, IDO2, NR1I3, C10orf67, DUSP26, FNDC8, CLNK, STOML1, LDLRAD2, FGF18,
STING1, GNGT2, RGS8, TRPV6, PCDHB9, TMPPE, FYB2, RNF17, TTL, ZNF492, PLVAP, NRN1, ACR, DMRTC1B, TRIM74, MICAL2, FBXO5, SZRD1, HBA2, USH1G, PAX7, SCNN1G, OLIG3, MEP1A, CSTL1,
GJB4, SDR9C7, CELF3, PCDHGB3, SCGB3A1, RAB9B, NXPH3, CXXC5, PDIA2, RRAD, AFM, MYO7A, SPOCK3, FGF21, CHRNG, ROBO4, CCL5, SKOR1, KNG1, EPPIN, LRTM3, CERT1, C3AR1, CLDN16, PNLIPRP1,
HTRA4, SRGN, PKD2L1, RSPH4A, F11R, TRIM31, PPP1R17, FYB1, CARNMT1, FAM90A24, SPDYE8, C17orf113, CD8B2, OR52P1, H3C3, IHO1, DIPK1C, TAFA3, JAML, CLXN, SLC25A2, ZNF705D, GATA4, PIWIL3, RASAL3,
FAM186A, SLC45A2, TLR1, CCR6, TNFRSF19, SNX20, TUBA3E, PCDHB13, TMEM229A, CDSN, RGS21, LRRN4CL, LTV1, NCAPD2, BEST3, ASIC3, COX8C, PNPLA1, LRRC73, HAL, ZNF121, UTS2, RS1, CALML6, SV2C,
HCRT, GCOM1, NIPAL4, CYP4F22, CDH19, CDH15, CLEC4G, PSKH2, RANGAP1, EFCAB9, CNTF, GAB4, DMTN, PDCD1, TCF21, ANKRD62, AKR7A3, HSPB2, ZMYND10, GBA3, CLEC7A, PCDHGB5, SOD3, TEKT2, HELT,
DAW1, ORM2, RBBP8NL, CAPSL, POU4F1, TM4SF19, PPP1R13B, LMX1B, SMPD1, MB, CTSF, NT5C1B, ZNF511, CYP26B1, ZCCHC12, CATIP, DCDC2C, IGF2, SLC17A8, TG, AMH, ANKRD54, KIFC3, TSPAN32, TRIM77,
S100A3, PNOC, SPINK13, RFX6, CRYGA, MYO1A, MPP4, NMUR2, KRTAP5-2, RAMP1, CD68, KCNE4, UMODL1, CXCL2, TRPV5, ADAMTSL5, ABCG4, PTGER4, CD151, NLRP10, CYP4F12, ZNF615, OCM2, TPH1, ZNF480,
RBP4, TGM6, FRMPD1, SLCO1C1, CCDC169, NPBWR1, RPRD1B, ROM1, MTHFSD, SLITRK6, OR51F2, TBC1D21, ADAM29, MST1R, ASCL5, ASCL3, ZNF648, BANF2, WFDC13, EIPR1, SLC68A1, RBPMS, C8orf88, MICU3, NPC2,
PGAP3, LRRC3B, LSM5, SLC67A1, ZNF607, PPP4R2, EFHB, STC1, CCDC32, GAS2, VPS13C, PIK3R5

Decreased expression (119):
WIF1, PTGES, EVA1A, ARHGEF7, NCR3LG1, WDR24, APLN, TM6SF1, ZNF568, INPP5J, HUWE1, PGAM2, AMDHD1, ACTG2, VSTM2A, CXCL1, PCDH1, FLNC, RLN1, PDZK1, LRRC63, RPH3A, LYPLA1, RGPD3, CDH6,
SOX7, AASDHPPT, METTL9, SLC18B1, DLK1, MRC2, SAXO4, XKR7, BEND4, C13orf42, ZFP2, GUCY1A2, COL19A1, P2RY6, COX7A1, STRIT1, TNFRSF1A, COL1A1, FAM178B, UBXN4, LEF1, H4C12, SIAH3, NMT1, ARR3,
CTSS, WDR49, XIRP2, GPN1, SLC47A2, EEA1, RBM24, SC5D, TNNI3K, TMED3, RBM20, SLC29A2, RASGRP3, PDZRN3, TIPRL, DPH1, NANS, AGBL5, SYTL4, PORCN, ITPKA, HPX, MACROD1, MAEL, AK4,
PLSCR2, TM4SF18, DES, SPATA12, FAM120B, SLC25A39, HMGCR, ADAMTS6, APLP1, ATP4A, KRI1, PAK1IP1, TRIM68, NDUFB4, CYP4X1, ZNF576, E2F1, PON2, OIP5, AMN1, CSTB, PSMD12, ALDH1A1, CLUL1, NELL1,
TRIM47, ANKRD31, LYPD5, CASP9, PRELP, NXPH4, AP5S1, TUBA4B, PDE11A, C19orf73, PGRMC1, FAM120C, TRPC5, WIPF3, POLR2K, ARL13B, PEX2, MROH6, MORF4L2

Gene set: PDLIM4
PDZ and LIM domain 4. This gene encodes a protein which may be involved in bone development. Mutations in this gene are associated with susceptibility to osteoporosis. [provided by RefSeq, Nov 2009] (NCBI Entrez Gene Database, 8572)
